Organism: Homo sapiens
Source: Harmonizome dataset CMAP Signatures of Differentially Expressed Genes for Small Molecules
Set type: small molecule perturbation
Association: gene-small molecule associations by differential expression of gene following small molecule perturbation
Measurement: gene expression by microarray

Increased expression (99):
- KIR2DL5A (killer cell immunoglobulin like receptor, two Ig domains and long cytoplasmic tail 5A)
- NUP188 (nucleoporin 188)
- HNF1B (HNF1 homeobox B)
- MBOAT2 (membrane bound glycerophospholipid O-acyltransferase 2)
- RORC (RAR related orphan receptor C)
- NR4A1 (nuclear receptor subfamily 4 group A member 1)
- S100A8 (S100 calcium binding protein A8)
- MYL10 (myosin light chain 10)
- QKI (QKI, KH domain containing RNA binding)
- S100A6 (S100 calcium binding protein A6)
- TFG (trafficking from ER to golgi regulator)
- PRDM12 (PR/SET domain 12)
- SVEP1 (sushi, von Willebrand factor type A, EGF and pentraxin domain containing 1)
- SIDT2 (SID1 transmembrane family member 2)
- HLCS (holocarboxylase synthetase)
- SCRN3 (secernin 3)
- SAA3P (serum amyloid A3, pseudogene)
- PCBP3 (poly(rC) binding protein 3)
- UBE2I (ubiquitin conjugating enzyme E2 I)
- ARL4D (ARF like GTPase 4D)
- KMT2A (lysine methyltransferase 2A)
- SORBS1 (sorbin and SH3 domain containing 1)
- BST2 (bone marrow stromal cell antigen 2)
- TFAP2A (transcription factor AP-2 alpha)
- SNHG14 (small nucleolar RNA host gene 14)
- ST20 (suppressor of tumorigenicity 20)
- SLC7A8 (solute carrier family 7 member 8)
- GMPR (guanosine monophosphate reductase)
- NCF4 (neutrophil cytosolic factor 4)
- ACVR1B (activin A receptor type 1B)
- IGHG1 (immunoglobulin heavy constant gamma 1 (G1m marker))
- ASAP3 (ArfGAP with SH3 domain, ankyrin repeat and PH domain 3)
- SPOCK2 (SPARC (osteonectin), cwcv and kazal like domains proteoglycan 2)
- XPNPEP1 (X-prolyl aminopeptidase 1)
- COL6A1 (collagen type VI alpha 1 chain)
- IL1B (interleukin 1 beta)
- PVR (PVR cell adhesion molecule)
- FBXO21 (F-box protein 21)
- SRSF7 (serine and arginine rich splicing factor 7)
- CLDN17 (claudin 17)
- PBXIP1 (PBX homeobox interacting protein 1)
- DGCR8 (DGCR8 microprocessor complex subunit)
- ATF7IP (activating transcription factor 7 interacting protein)
- HBEGF (heparin binding EGF like growth factor)
- ONECUT2 (one cut homeobox 2)
- RUNX1 (RUNX family transcription factor 1)
- SORT1 (sortilin 1)
- SYNDIG1 (synapse differentiation inducing 1)
- NF2 (NF2, moesin-ezrin-radixin like (MERLIN) tumor suppressor)
- PLCD1 (phospholipase C delta 1)
- ATF6B (activating transcription factor 6 beta)
- PTPRJ (protein tyrosine phosphatase receptor type J)
- IFIT1 (interferon induced protein with tetratricopeptide repeats 1)
- WDR59 (WD repeat domain 59)
- USP46 (ubiquitin specific peptidase 46)
- BMP8B (bone morphogenetic protein 8b)
- CD79A (CD79a molecule)
- CD6 (CD6 molecule)
- A1CF (APOBEC1 complementation factor)
- EDA (ectodysplasin A)
- THNSL1 (threonine synthase like 1)
- LINC00652 (long independently transcribed non-coding RNA 652)
- RBM5 (RNA binding motif protein 5)
- MOB3B (MOB kinase activator 3B)
- ABCG4 (ATP binding cassette subfamily G member 4)
- HOXB2 (homeobox B2)
- KIF5A (kinesin family member 5A)
- KIR3DX1 (killer cell immunoglobulin like receptor, three Ig domains X1 (pseudogene))
- TCP10L (t-complex 10 like)
- ZNF112 (zinc finger protein 112)
- INE1 (inactivation escape 1)
- PACC1 (proton activated chloride channel 1)
- TCN1 (transcobalamin 1)
- SFTPC (surfactant protein C)
- VPS9D1 (VPS9 domain containing 1)
- RND1 (Rho family GTPase 1)
- KHDRBS1 (KH RNA binding domain containing, signal transduction associated 1)
- GK3 (glycerol kinase 3)
- DYNC1LI2 (dynein cytoplasmic 1 light intermediate chain 2)
- APLNR (apelin receptor)
- SLC12A4 (solute carrier family 12 member 4)
- MUC5AC (mucin 5AC, oligomeric mucus/gel-forming)
- PTAFR (platelet activating factor receptor)
- MAN1C1 (mannosidase alpha class 1C member 1)
- MTNR1A (melatonin receptor 1A)
- MNMIP1 (manchette microtubule inner protein 1)
- SLC16A5 (solute carrier family 16 member 5)
- OGA (O-GlcNAcase)
- BAZ2A (bromodomain adjacent to zinc finger domain 2A)
- NPR1 (natriuretic peptide receptor 1)
- SARM1 (sterile alpha and TIR motif containing 1)
- SOS2 (SOS Ras/Rho guanine nucleotide exchange factor 2)
- PCDH11X (protocadherin 11 X-linked)
- SMAD5 (SMAD family member 5)
- AVPR1B (arginine vasopressin receptor 1B)
- APLP1 (amyloid beta precursor like protein 1)
- ZSWIM1 (zinc finger SWIM-type containing 1)
- CD4 (CD4 molecule)
- APBA1 (amyloid beta precursor protein binding family A member 1)

Decreased expression (97):
ZNF250, GPRC5D, H4C1, PDE6B, LARP6, CCDC134, PRODH, JUNB, TRPM4, CDK18, KLHL25, PRICKLE3, GATA4, FBXO31, SLC3A1, RNF122, EMCN, STAG3, POLL, TLR2, XYLT2, GPR157, CDON, CDH10, FGF23,
DDX54, MAGI1, MAGEB2, SEC14L5, USP27X, TNS2, MMP15, GTF2A1, FMO4, TRMT2B, CCDC25, PITPNM1, SLC12A6, DOK5, UNC93B1, ZNF446, CACNA1H, STX2, USB1, CHRNB2, SIK1, RAD54L2, TRPV1, RCBTB2, GPR27,
USP20, ARHGEF6, RFPL1S, MICOS10P1, PLEKHO2, IRF2BP1, NEUROD4, PMCHL1, NKX3-2, PALS2, TAGLN, LRP2, RASSF1, MYOZ1, IQSEC2, SLC66A1, GUSBP3, UNKL, C5AR2, CNKSR2, ROBO3, CA11, NALF1, FRK, POLM,
RELB, TSPAN2, PTDSS2, CDK3, PLD3, CERS4, MVP, GABRB2, B9D2, CDKN1A, UPP1, CSF1R, RCAN3, KCNS1, ANKRD7, JMJD4, ZNF74, GLRA1, ERN2, S100A9, ZNF37BP, ITGA3

Gene list: dizocilpine-2232
